# CPC014 PC3 24H-BRD-K50140147-10.0

Organism: Homo sapiens
Source: Enrichr library LINCS L1000 Chem Pert
Set type: genes differentially expressed after treatment with a drug or compound
Resource: https://clue.io/

Up-regulated or higher (16):
- ADH5 (alcohol dehydrogenase 5 (class III), chi polypeptide)
- APBA1 (amyloid beta precursor protein binding family A member 1)
- ARIH1 (ariadne RBR E3 ubiquitin protein ligase 1)
- CCDC144A (coiled-coil domain containing 144A)
- CLIP1 (CAP-Gly domain containing linker protein 1)
- DEFB1 (defensin beta 1)
- DPT (dermatopontin)
- EI24 (EI24 autophagy associated transmembrane protein)
- ETV2 (ETS variant transcription factor 2)
- GOSR1 (golgi SNAP receptor complex member 1)
- HUNK (hormonally up-regulated Neu-associated kinase)
- KBTBD11 (kelch repeat and BTB domain containing 11)
- LEPR (leptin receptor)
- MARS1 (methionyl-tRNA synthetase 1)
- NR0B2 (nuclear receptor subfamily 0 group B member 2)
- PUS7L (pseudouridine synthase 7 like)

Down-regulated or lower (27):
ACSBG1, ACTB, ADAM17, ADCY2, ATPAF2, CAPRIN2, CCNF, CD86, CDH18, CDK5RAP3, CES3, DDX19A, DEGS1, DPY19L2P2, DUSP3, EIF4EBP1, FAM215A, GABRG2, GFI1B, GTPBP4, HMGCS1, P4HTM, SH3BP5, TFDP1, TIMM17B,
UBE3B, ZNF586
